AA-42-XZ05_1uM
Homo sapiens, Harmonizome dataset NIBR DRUG-seq U2OS MoA Box Gene Expression Profiles

Dose=1uM, 7-cyclopentyl-2-{5-[4-(2-hydroxy-ethyl)-piperazin-1-yl]-pyridin-2-ylamino}-7H-pyrrolo[2,3-d]pyrimidine-6-carboxylic acid dimethylamide, CDK4 Inhibitors targeting CDK4 (Novartis, 44818584)

Link: https://pubchem.ncbi.nlm.nih.gov/compound/44818584
Set type: drug perturbation
Association: gene-drug perturbation associations by differential expression of gene following drug perturbation
Measurement: gene expression by RNA-seq

Increased expression (18):
CCND2, MXD4, RPS18, TUBA1A, KRT17, S100A2, ANXA2, RPL15, IFITM3, RPL18A, SSR4, RPS9, RACK1, S100A6, RPL7A, S100A11, TIMP1, YIF1A

Decreased expression (30):
CENPM TK1 MCM7 BIRC5 PSMD8 PSRC1 DNMT1 EIF3B HSPA1A EIF4A3 TPX2 ANP32E RRM2 TFDP1 CDCA2 HNRNPA2B1 MCM3 DNAJC5 TROAP RAB8A MKI67 SLC26A6 PIMREG TOP2A HNRNPD
TUBA3C SSRP1 ELAVL1 MRPL44 CDCA3
